Gene set: CPC006 MCF7 6H-BRD-K71726959-122.55
Species: Homo sapiens
Database: Enrichr library LINCS L1000 Chem Pert
Set type: genes differentially expressed after treatment with a drug or compound
Resource: https://clue.io/

Up-regulated or higher (85):
- CCDC30 (coiled-coil domain containing 30)
- BCL7C (BAF chromatin remodeling complex subunit BCL7C)
- P4HA2 (prolyl 4-hydroxylase subunit alpha 2)
- LCN2 (lipocalin 2)
- LHCGR (luteinizing hormone/choriogonadotropin receptor)
- ITGB3 (integrin subunit beta 3)
- AP2B1 (adaptor related protein complex 2 subunit beta 1)
- NR4A2 (nuclear receptor subfamily 4 group A member 2)
- DNAJC22 (DnaJ heat shock protein family (Hsp40) member C22)
- FGF18 (fibroblast growth factor 18)
- MAB21L1 (mab-21 like 1)
- DPF2 (double PHD fingers 2)
- PLXNB2 (plexin B2)
- PPP2R5D (protein phosphatase 2 regulatory subunit B'delta)
- KNL1 (kinetochore scaffold 1)
- TDRD3 (tudor domain containing 3)
- UBQLN2 (ubiquilin 2)
- PYY (peptide YY)
- PREPL (prolyl endopeptidase like)
- AHCYL2 (adenosylhomocysteinase like 2)
- OGT (O-linked N-acetylglucosamine (GlcNAc) transferase)
- ALMS1 (ALMS1 centrosome and basal body associated protein)
- KAZN (kazrin, periplakin interacting protein)
- ARHGAP19 (Rho GTPase activating protein 19)
- TALDO1 (transaldolase 1)
- CCND2 (cyclin D2)
- JUN (Jun proto-oncogene, AP-1 transcription factor subunit)
- NPR1 (natriuretic peptide receptor 1)
- PMP22 (peripheral myelin protein 22)
- PPAN (peter pan homolog)
- COIL (coilin)
- COPS7B (COP9 signalosome subunit 7B)
- EEF1D (eukaryotic translation elongation factor 1 delta)
- IMPG1 (interphotoreceptor matrix proteoglycan 1)
- PRDM4 (PR/SET domain 4)
- DDX31 (DEAD-box helicase 31)
- COL10A1 (collagen type X alpha 1 chain)
- ARHGAP35 (Rho GTPase activating protein 35)
- NPBWR2 (neuropeptides B and W receptor 2)
- AKAP9 (A-kinase anchoring protein 9)
- ODR4 (odr-4 GPCR localization factor homolog)
- IGKC (immunoglobulin kappa constant)
- KCNQ1 (potassium voltage-gated channel subfamily Q member 1)
- IER3IP1 (immediate early response 3 interacting protein 1)
- ADH5 (alcohol dehydrogenase 5 (class III), chi polypeptide)
- CST6 (cystatin E/M)
- ODAD2 (outer dynein arm docking complex subunit 2)
- SH3BP5 (SH3 domain binding protein 5)
- PPIA (peptidylprolyl isomerase A)
- NPM1 (nucleophosmin 1)
- H2BC4 (H2B clustered histone 4)
- CPA2 (carboxypeptidase A2)
- PTMA (prothymosin alpha)
- BNIP3L (BCL2 interacting protein 3 like)
- ALPG (alkaline phosphatase, germ cell)
- ITGA8 (integrin subunit alpha 8)
- INO80B (INO80 complex subunit B)
- DDX28 (DEAD-box helicase 28)
- POU3F2 (POU class 3 homeobox 2)
- TMEM70 (transmembrane protein 70)
- PSMB4 (proteasome 20S subunit beta 4)
- ATP2B3 (ATPase plasma membrane Ca2+ transporting 3)
- EI24 (EI24 autophagy associated transmembrane protein)
- TCP11L1 (t-complex 11 like 1)
- APOE (apolipoprotein E)
- PAX4 (paired box 4)
- ART3 (ADP-ribosyltransferase 3 (inactive))
- PRR14 (proline rich 14)
- KCNJ12 (potassium inwardly rectifying channel subfamily J member 12)
- DDB2 (damage specific DNA binding protein 2)
- HUS1 (HUS1 checkpoint clamp component)
- CEND1 (cell cycle exit and neuronal differentiation 1)
- TANC2 (tetratricopeptide repeat, ankyrin repeat and coiled-coil containing 2)
- TCF12 (transcription factor 12)
- TBC1D1 (TBC1 domain family member 1)
- KIF18B (kinesin family member 18B)
- SEC23A (SEC23 homolog A, COPII component)
- DICER1 (dicer 1, ribonuclease III)
- KDM5B (lysine demethylase 5B)
- EPS8 (EGFR pathway substrate 8, signaling adaptor)
- ATP6V0A1 (ATPase H+ transporting V0 subunit a1)
- ALDH3A2 (aldehyde dehydrogenase 3 family member A2)
- PPFIBP2 (PPFIB scaffold protein 2)
- C2CD2L (C2CD2 like)
- ID4 (inhibitor of DNA binding 4)

Down-regulated or lower (64):
- BTG3 (BTG anti-proliferation factor 3)
- CCDC33 (coiled-coil domain containing 33)
- HTATSF1 (HIV-1 Tat specific factor 1)
- ICAM3 (intercellular adhesion molecule 3)
- NRAS (NRAS proto-oncogene, GTPase)
- DMAC2L (distal membrane arm assembly component 2 like)
- BACH1 (BTB domain and CNC homolog 1)
- ANKRD36BP2 (ankyrin repeat domain 36B pseudogene 2)
- CALML5 (calmodulin like 5)
- GATA3 (GATA binding protein 3)
- ARHGAP15 (Rho GTPase activating protein 15)
- PRR7 (proline rich 7, synaptic)
- GMPS (guanosine monophosphate synthase)
- CCDC40 (coiled-coil domain 40 molecular ruler complex subunit)
- ASGR1 (asialoglycoprotein receptor 1)
- BABAM2 (BRISC and BRCA1 A complex member 2)
- CD7 (CD7 molecule)
- DENR (density regulated re-initiation and release factor)
- ARHGAP28 (Rho GTPase activating protein 28)
- GAP43 (growth associated protein 43)
- ITGB5 (integrin subunit beta 5)
- CA12 (carbonic anhydrase 12)
- H2BC9 (H2B clustered histone 9)
- CD84 (CD84 molecule)
- NUSAP1 (nucleolar and spindle associated protein 1)
- C1orf35 (chromosome 1 open reading frame 35)
- IQGAP1 (IQ motif containing GTPase activating protein 1)
- ARHGEF40 (Rho guanine nucleotide exchange factor 40)
- FAM184A (family with sequence similarity 184 member A)
- MYL9 (myosin light chain 9)
- FKBP4 (FKBP prolyl isomerase 4)
- COPS8 (COP9 signalosome subunit 8)
- CHRNG (cholinergic receptor nicotinic gamma subunit)
- STAT5B (signal transducer and activator of transcription 5B)
- ATF7IP (activating transcription factor 7 interacting protein)
- GNPDA1 (glucosamine-6-phosphate deaminase 1)
- ESRRA (estrogen related receptor alpha)
- CAMSAP1 (calmodulin regulated spectrin associated protein 1)
- CALML4 (calmodulin like 4)
- KLHL21 (kelch like family member 21)
- CD47 (CD47 molecule)
- VPS28 (VPS28 subunit of ESCRT-I)
- TIAM1 (TIAM Rac1 associated GEF 1)
- BCAR3 (BCAR3 adaptor protein, NSP family member)
- FGF18 (fibroblast growth factor 18)
- ASB1 (ankyrin repeat and SOCS box containing 1)
- RPN1 (ribophorin I)
- FRAT1 (FRAT regulator of Wnt signaling pathway 1)
- OXCT1 (3-oxoacid CoA-transferase 1)
- BECN1 (beclin 1)
- TUBB6 (tubulin beta 6 class V)
- HROB (homologous recombination factor with OB-fold)
- DSCC1 (DNA replication and sister chromatid cohesion 1)
- TFDP1 (transcription factor Dp-1)
- BTN3A1 (butyrophilin subfamily 3 member A1)
- NPC1 (NPC intracellular cholesterol transporter 1)
- GRAMD1C (GRAM domain containing 1C)
- ACTB (actin beta)
- DAXX (death domain associated protein)
- AOAH (acyloxyacyl hydrolase)
- ATP6V1D (ATPase H+ transporting V1 subunit D)
- FUT3 (fucosyltransferase 3 (Lewis blood group))
- APBA1 (amyloid beta precursor protein binding family A member 1)
- DEGS1 (delta 4-desaturase, sphingolipid 1)
